Organism: Mus musculus
Source: Enrichr library SysMyo Muscle Gene Sets
Set type: genes differentially expressed in disease samples or models against controls
Resource: http://sys-myo.rhcloud.com/

Up-regulated or higher (208):
2310030G06Rik, Abhd17c, Abhd4, Aco2, Acot9, Acta2, Adamtsl2, Ahnak, Ahnak2, Ahsg, Akr1b8, Ankrd1, Arf4, Arpc2, Atp6v1h, Atxn10, Aven, Bhlhb9, Bysl, C1qa, Cacna1g, Calu, Ccl6, Ccn1, Ccn2,
Cct5, Cd14, Cd151, Cd24a, Cd81, Cdr2, Cebpd, Chac1, Chm, Chordc1, Ckap4, Clic1, Clu, Cmas, Cnn2, Col15a1, Col4a2, Comt, Comtd1, Cops5, Cox8a, Cpe, Ctsd, Cyb5r1, Dad1,
Dazap2, Ddit4, Degs1, Dkk3, Dstn, Dync1h1, Eef1a2, Efhd2, Eif1a, Eif5a, Emilin2, Enah, Ephx1, Ezr, F13a1, F2r, Fam98a, Fblim1, Fcgr3, Fkbp1a, Fkbp2, Fkbp7, Gask1b, Gbe1, Gclm,
Gm5393, Gnai2, Gpc1, Gpx3, Gsta2, Gsta4, Gstm1, Gyg1, Hk1, Hnrnpab, Hsp25-ps1, Hspb7, Hspb8, Hsph1, Htatip2, Dap, Iars1, Ifi27l2a, Ifit1, Igfbp7, Ighm, Inafm2, Irx3, Irx5, Bri3,
Jpt1, Kcne1, Kcnip2, Kdelr3, Klf4, Krt18, Lcmt2, Lyve1, Map1a, Map3k6, Mapt, Mat2a, Mettl1, Mgp, Mgst1, Mien1, Mlana, Mllt11, Ms4a6c, Mt1, Mt2, Mt3, Myh7, Myl9, Nfkbia,
Nhp2, Nipsnap3b, Nmrk2, Noct, Myc, Nol3, Nppa, Nppb, Nqo1, Nr1d1, Nrtn, Nsrp1, Nt5c, P4hb, Park7, Pcgf5, Pcolce, Pdcl3, Pdlim5, Perp, Pgd, Pgm2, Pkp4, Plpp5, Pmepa1, Polr3g,
Pon2, Popdc3, Prkar1a, Prr13, Psca, Ptgr1, Rab20, Rabac1, Rbm38, Retreg1, Rgcc, Rnf169, Rnf6, Rps5, Rras2, Rtn4, Sdf2l1, Selenos, Selenow, Serpine1, Serpinh1, Setdb2, Sgk1, Sh3bgr, Slc2a1,
Sat2, Smarcd3, Snd1, Snx10, Snx17, Spta1, Sqstm1, Srxn1, Stat3, Synpo2l, Tgfb2, Tgm2, Tinagl1, Tmbim1, Tmem98, Trim47, Tspo, Tuba4a, Tubb2a, Tubb5, Uba5, Ubxn4, Uchl1, Uck2, Uso1,
Wif1, Xbp1, Yrdc, Ywhab, Ywhae, Zdhhc2, Zyx

Set: MGS737 Murine age12wk heart Desmin KO TNFa overexpression v control GSE56286
Study: GSE56286
